Organism: Homo sapiens
Source: Enrichr library SysMyo Muscle Gene Sets
Set type: genes differentially expressed in disease samples or models against controls
Resource: http://sys-myo.rhcloud.com/

Up-regulated or higher (179):
ABCC5, ABLIM1, AC005943.2, ACACB, ACSL1, ADRM1, AKR1B1, AKR1C3, ALDH2, ALDH5A1, ANAPC1, ANKRD23, ARAF, ARIH2, ARPC5L, ASB2, ATF4, ATP5F1D, ATP5MJ, BABAM1, BCL2L13, BECN1, BHLHE41, BLVRB, CAMK2G,
CBX7, CCDC69, CCN5, CD59, CDC37, CFD, CHMP4B, CIART, CNKSR1, COPRS, COQ8A, COX4I1, COX6B1, CPED1, CSTB, CTBP1, CTNNB1, CYB5R1, DBNDD2, DVL1, DYNLL2, ECHS1, EIF1, EIF3K, EIF4H,
ELOF1, EMD, EXOC4, FAM234A, FASTK, FBXO31, FBXO32, FEM1A, FH, FHOD1, FNDC5, FNTA, FOXO4, FUNDC2KIAA0232, GABARAPL2, GAS6, GFOD1, GMPR, GPT2, GTF3A, HDGF, HLA-A, IDH2, IGIP, INTS11,
ISCU, KCNMA1, KIF1C, LCMT1, LDB3, LDHB, LGALSL, LRRC20, MAOB, MAP1LC3A, MAP1LC3B, MAPK9, MAPKAPK2, MCRIP2, MDH1, MN1, MRPL16, MRPL20, MRPL24, MRPL43, MYH11, MYL12B, MYL3, MYL6B, MYLK2,
NAA38, NDUFA1, NDUFAB1, NDUFC1, NDUFS3, NDUFS8, NDUFV1, NDUFV2, NGRN, NINJ2, NIT2, NOL3, NTMT1, NXN, OLIG1, OPTN, PCMT1, PDE4A, PDLIM2, PDLIM3, PDLIM5, PEBP1, PEBP4, PFKFB3, PGAM2GSTO1,
PGM5, PHYH, PIH1D1, PIM3, PLA1A, PLN, PPID, PRDX1, PRDX2, PSMD4, PTP4A2, PTPA, PTPN3, RAB5IF, RCAN2, REX1BD, RNF123, RP11-5N23.2, RPRD1A, RPUSD4, RRAD, RTN2, S100A1, S100A4, SCAND1,
SCN1B, SFXN4, SHISA4, SLC29A1, SLC2A8, SNTA1, SOD1, SPOP, SQOR, SQSTM1, ST3GAL3, TCAP, TMEM132CPSMC5, TNIP1, TNIP2, TOM1, TPI1, TPPP3, TWF2, UACA, UCKL1, UQCR11, UQCRQ, VPS51, WDR62,
ZBTB4, ZBTB47, ZNF358, ZNF768

Gene set: MGS91 Human nemaline myopathy non typing v typing PMID 15056467
Study: PMID:15056467
